# BRD-K13697445

Organism: Homo sapiens
Source: Harmonizome dataset LINCS L1000 CMAP Chemical Perturbation Consensus Signatures
Set type: small molecule perturbation
Association: gene-small molecule associations by differential expression of gene following small molecule perturbation
Measurement: gene expression by L1000 assay

Increased expression (183):
NIPSNAP2, TMEM106B, EMP1, CLDN4, GNG10, ERO1A, RNF146, LAMB3, IER3, ZNF768, CHMP1B, CNKSR1, SLC30A9, H6PD, NAMPT, TWF2, ELF3, KRCC1, TACSTD2, ITGBL1, ACVR1, YIPF2, ID4, RNF170, CCT6B,
MR1, CTAGE9, RNF141, SERPINB5, FKBP10, RAB28, TMX1, NAB1, HMGN4, LIF, PHLDA1, MEAF6, SAV1, PTPN12, CXCL8, SERPINE1, IRS1, GALNT1, S100A6, VAPA, SMAD2, CHST2, MMP14, TSC22D1, LAMC2,
RBBP8, GLRX, S100A2, TMEM134, TRIB1, ANXA4, TSPAN14, UBASH3A, MAD2L1, SKI, SNAI2, CSN2, PSMG2, ANXA7, BICC1, DIMT1, SMS, PARP3, SEH1L, ADSS2, CCDC90B, DPY19L4, TMEM231, VEGFC, KYAT3,
PSMC6, KATNBL1, TSPYL1, ABI1, ITGA2B, GSTO1, PTGES, MED4, RASSF9, ELK3, CCN4, RAD23B, IGF1R, ZSCAN18, SOS2, PHYH, AGFG1, UXS1, HS3ST1, RAB2A, KCNK1, IL21, EYA2, PHLDA2, DUSP4,
S100A13, GABRP, TNKS2, B3GALNT1, FZD6, SLC25A24, UFL1, PLCB1, DUSP6, WFDC2, BBOF1, TWSG1, OXSR1, AHR, GSDME, CYRIB, METTL9, MGAT2, FGL1, RMDN1, DMAC2L, LRRC40, GNPDA1, ITPA, MYL12A,
ARPC5, EHF, TMBIM1, CLCF1, LEPR, SIPA1L1, KRT7, ELOVL1, MCL1, BCL7B, MMP19, ITGA10, PDGFC, NEDD9, TPD52L1, PRKD1, NFKBIA, SLPI, ORAI3, NPC1, LMBRD1, RPS27L, ARHGAP5, TGIF1, LYPLA1,
METRN, MANSC1, BHLHE40, AKR1C2, TRDMT1, ADAM9, PKLR, TCF4, MACROD1, YIF1A, GTF2H5, BHLHE41, CYTH3, BCL10, KRT4, RBM7, WTAP, HEY2, CXCL2, WEE1, E2F3, IL13, TJP3, PFN2, SCRG1,
PDLIM5, IL36A, RBM3, PTGIS, EGR3, ADGRF1, ENC1, MUC16

Decreased expression (269):
EIF3K, SNRPA, SNHG3, ORC1, EXO1, RBM42, AUNIP, SRRT, FTSJ3, HNF4G, ATP5F1B, BCS1L, HJURP, KLHL18, MKI67, MLEC, HARS1, RBM14, PSMC5, TPX2, ATAD5, ACTMAP, SRPK3, MLNR, UBE2L3,
SKA1, KIF20A, VAMP1, PRKRIP1, ZNF335, CDC25C, LZTR1, TRHDE, DNAJA1, CDC6, BAZ1B, CDC25A, GIPC2, SSTR2, PKMYT1, CLSTN2, REG1A, CS, ATXN7L3B, PPIP5K1, CCNT1, ROGDI, PSMC4, GNRHR, CYTH4,
UTF1, UGT2A3, TAB1, GPRASP3, H2BC14, DDX27, CSF1R, PIAS1, CDK5RAP1, NOP2, CENPA, PIAS4, BAG3, FKBP4, TUBB4B, XRCC6, H2BC17, WBP11, MAST2, SUPT5H, TRIM36, MARS1, RAD51, CADPS, ADRM1,
TXN2, MBOAT7, PTOV1, TRAF3IP3, SNAP29, GPI, H1-5, RPS28, EPHA5, MYRIP, SPC25, KIF18A, IL17RA, GTSE1, EPHB4, POU4F2, UPF2, OR2J3, SGTA, TRPM3, CSTF2, TOMM40, OLFM1, CLCA1, CNGA3,
BRCA2, KCNK12, TOP3B, CDK12, IRF3, LAS1L, MCM10, DNMT3B, FANCC, EIF2B3, ZNF384, ACHE, HYOU1, CACTIN, USH1C, BTNL2, SLC15A3, MGAT4C, MUC2, COX6B1, SF3B4, BLM, CTNNBL1, NCAPG, ADAR,
H2BC3, PRRC2B, XKR8, L1TD1, SLC5A6, ADIPOR2, CDCA3, SAFB2, NR5A2, MYBL2, NDUFA2, SUGP1, MPZ, OGFR, ZNF574, C22orf46P, IL10RA, SIGLEC1, FOXH1, SPECC1L, NT5DC2, SHCBP1, SENP5, ZNF324, HMGXB3,
KMT2B, NXF1, MIEF1, NOC2L, HSPB1, FLT3, FNTB, MYOG, NCAPH, SCNM1, DHFRP3, IFNA2, MAST1, ARMC7, PTTG2, PREB, SULT4A1, ASIC3, SPINK4, PI4KA, TPH1, NOP56, TACO1, SCAMP5, HOXC11,
SMAD5-AS1, RPUSD2, HIC2, MRNIP, TRIM28, TMEM51, LRRC19, SAP30L, FAM234B, PPP2R5D, CCNF, CDK11A, HNRNPA1, ZNF446, KBTBD11, GRIK1, B3GALT1, NRDE2, TULP2, SCO2, RUSC1, VENTXP1, TROAP, MTRF1L, SLC26A3,
SPAG5, CCDC88C, XPO4, TUBBP5, EPB41L3, KIF20B, DDX24, CHAF1A, SACK1E, PDE6C, SNRNP70, TEX14, DGKE, ZNF263, PMCHL1, EPB41, PAQR5, MS4A12, PDE12, CRHBP, GPATCH1, ZMAT5, SH2B1, ANKRD40CL, CRELD2,
HAUS5, KIF16B, CNP, FOXN2, ATOH1, TEX2, PRPF6, ATP5F1D, MPHOSPH9, PCNT, PLIN4, IMMT, IFT27, FLAD1, GNRH1, TEAD4, SCN11A, MEP1A, SLC28A2, ZNF34, GAL, PKD2L2, NTRK1, PIP4K2B, GALR3,
CRKL, KPNA2, ACOT7, NACAD, LIN37, KCNB1, SUV39H2, DMWD, TARDBP, HDHD5, MAPRE2, TXNL4B, CNTN6, PRKCA, RIC8B, HHLA2, TMEM39B, SPR, TNRC6B
